Gene list: CRCGN009_HEPG2_24H:G23
Species: Homo sapiens
Database: Harmonizome dataset Carcinogenome Chemical Perturbation Carcinogenicity Signatures
Description: diethyl 2-[(dimethoxyphosphoryl)sulfanyl]succinate 1.27 um perturbation at 24 h in HEPG2 (Carcinogenome)
Set type: small molecule perturbation
Association: gene-small molecule perturbation associations by differential expression of gene following small molecule perturbation
Measurement: gene expression by L1000 assay

Increased expression (21):
- PPARG (peroxisome proliferator activated receptor gamma)
- RAB11FIP1 (RAB11 family interacting protein 1)
- PPP1R13B (protein phosphatase 1 regulatory subunit 13B)
- MLLT11 (MLLT11 transcription factor 7 cofactor)
- MELK (maternal embryonic leucine zipper kinase)
- H2BC21 (H2B clustered histone 21)
- ADGRE5 (adhesion G protein-coupled receptor E5)
- NR1H2 (nuclear receptor subfamily 1 group H member 2)
- CYCS (cytochrome c, somatic)
- ST3GAL5 (ST3 beta-galactoside alpha-2,3-sialyltransferase 5)
- GFOD1 (Gfo/Idh/MocA-like oxidoreductase domain containing 1)
- GPATCH8 (G-patch domain containing 8)
- MEST (mesoderm specific transcript)
- UBQLN2 (ubiquilin 2)
- SOX2 (SRY-box transcription factor 2)
- SMARCD2 (SWI/SNF related BAF chromatin remodeling complex subunit D2)
- NUDT9 (nudix hydrolase 9)
- CCL2 (C-C motif chemokine ligand 2)
- DNMT3A (DNA methyltransferase 3 alpha)
- ADRB2 (adrenoceptor beta 2)
- STXBP2 (syntaxin binding protein 2)

Decreased expression (26):
- KDM3A (lysine demethylase 3A)
- CD320 (CD320 molecule)
- DNAJA3 (DnaJ heat shock protein family (Hsp40) member A3)
- PCNA (proliferating cell nuclear antigen)
- PPP2R3C (protein phosphatase 2 regulatory subunit B''gamma)
- CCNB2 (cyclin B2)
- HYOU1 (hypoxia up-regulated 1)
- STUB1 (STIP1 homology and U-box containing protein 1)
- GNAS (GNAS complex locus)
- VAT1 (vesicle amine transport 1)
- TLR4 (toll like receptor 4)
- TARBP1 (tRNA guanosine 2 -O-methyltransferase TARBP1)
- HERPUD1 (homocysteine inducible ER protein with ubiquitin like domain 1)
- LOC124907782 (dual specificity protein phosphatase 22)
- ADI1 (acireductone dioxygenase 1)
- CSK (C-terminal Src kinase)
- ACAA1 (acetyl-CoA acyltransferase 1)
- PECR (peroxisomal trans-2-enoyl-CoA reductase)
- TUBB6 (tubulin beta 6 class V)
- HAGH (hydroxyacylglutathione hydrolase)
- LUC7L (LUC7 like)
- CCNH (cyclin H)
- VDAC1 (voltage dependent anion channel 1)
- TXNDC9 (thioredoxin domain containing 9)
- CACNG3 (calcium voltage-gated channel auxiliary subunit gamma 3)
- SPSB3 (splA/ryanodine receptor domain and SOCS box containing 3)
